# CPC006 HCC515 6H-bjm-ctd2-9-10.0

Organism: Homo sapiens
Source: Enrichr library LINCS L1000 Chem Pert
Set type: genes differentially expressed after treatment with a drug or compound
Resource: https://clue.io/

Up-regulated or higher (83):
ABCA2 ADAM11 ADCY2 ALG8 ANP32A AP2S1 APOE AQP1 ASAH1 ASAP2 ASRGL1 ATP1A1 ATP5F1D BCKDK BCL10 BDH2 C2CD5 C5 CARMIL1 CCL25 CEP83 CIB2 COPZ2 CREB3L1 CYP2A7
CYP2W1 DAP DBH DCAF10 DDX10 DHRS12 DHRS7 DOCK2 DOCK6 DRD2 EMC7 EPOR EPS8 ERLIN1 FAM131B FAM162A FBXL12 FBXO9 FOXRED2 GPC4 GPR137 GRTP1 H4C4 HNF4G HOMER2
HSD17B11 IL27RA ITGB1BP1 ITGB3 JPT2 KIF5C LAP3 LSM14A MAIP1 MNAT1 MPC2 MVB12B NPBWR2 NPHP4 NPRL3 NR2F6 PHKB PKP3 PMP22 PMPCA PNLIPRP2 PTGES RAD51C RARB RBM15B
REEP5 REX1BD SLC27A3 ST3GAL6 SYK UBE2C UBQLN2 UTP14A

Down-regulated or lower (68):
API5, CEP68, COX7A2, GPR25, CNIH1, CFAP298, RENBP, CHN2, TIPARP, MIA2, NQO2, MYO10, APC2, ZNF83, HTR3A, DCAF6, ASB1, ZNF91, CD68, APAF1, ATXN7L1, OXCT1, AJAP1, ZNF862, GM2A,
IQSEC3, APOA1, NTRK2, CADM4, EGFR, ELMO1, B9D2, CLTA, KRT31, CLU, GFPT1, HUS1, ASB8, ZNF783, ENSA, CREBBP, CIZ1, BMAL1, ADCY9, TSR3, ZNHIT2, OR10J1, PDE4DIP, PRDM2, APOOL,
STAT5B, ERBB3, PRUNE1, DDX19A, AMDHD2, GATA2, TBC1D16, CALY, ZNF821, FAM53B, DAXX, ATP6V1D, GPATCH3, NPM1, ATP5MJ, CYP4B1, IFT81, BCAT2
